# BF-61-BY15_0.1uM

Organism: Homo sapiens
Source: Harmonizome dataset NIBR DRUG-seq U2OS MoA Box Gene Expression Profiles
Set type: drug perturbation
Association: gene-drug perturbation associations by differential expression of gene following drug perturbation
Measurement: gene expression by RNA-seq

Dose=0.1uM, 5-[6-[[(2S,3R)-2-methyl-1-azabicyclo[2.2.2]octan-3-yl]oxy]pyridazin-3-yl]-1H-indole targeting CHRNA7 (Novartis, 50914971)

Increased expression (3):
- URGCP-MRPS24 (URGCP-MRPS24 readthrough)
- TUBB6 (tubulin beta 6 class V)
- STOML2 (stomatin like 2)

Decreased expression (1):
ZNHIT2

Link: https://pubchem.ncbi.nlm.nih.gov/compound/50914971
